Organism: Homo sapiens
Source: Harmonizome dataset LINCS L1000 CMAP Signatures of Differentially Expressed Genes for Small Molecules
Set type: small molecule perturbation
Association: gene-small molecule associations by differential expression of gene following small molecule perturbation
Measurement: gene expression by L1000 assay

Increased expression (75):
1060P11.3, ADD3, ADI1, AMT, ANPEP, AP2S1, ATP5PD, CCL20, CD59, CETN2, CFB, CLGN, COL1A2, COL3A1, CYFIP2, CYP4F3, DIRAS3, EIF5A, FABP1, FAM162A, FOLR1, GTF2H5, HP, HSD17B4, HSPA8,
IDH2, IGFBP2, LAGE3, LAPTM4B, LGMN, LOX, LSM5, LTB, ME1, MMP1, MPP1, MSN, NDUFB6, NMU, P4HA2, P4HB, PAK1, PAN2, PCK1, PFKM, PGK1, PHKB, PLAGL1, PLS3, PRDX3,
PSPH, QDPR, RGS2, RGS4, RUBCNL, S100A2, SAT1, SCGB1A1, SDC2, SEPTIN10, SERPINE2, SKIC2, SKP1, SLC4A4, SORD, SRPX, STEAP1, TFPI2, TGFBI, TMEM45A, TPGS2, TPM2, UCHL1, UQCRQ, USO1

Decreased expression (140):
ACVR1B ADNP ADO AHNAK AKAP8 APPBP2 ARHGAP12 ARHGEF3 ASF1A ATF3 ATP9A AURKA BAG3 BAG5 BAMBI BAZ1B BCL2 BCL6 BLCAP CADM1 CCL5 CCNE2 CCNF CDC25A CDC42EP4
CDCA4 CDKN1B CEBPA CEBPB CELSR2 CEP350 CITED2 CLU COIL COL15A1 CX3CR1 DBF4 DDX28 DKK1 DNAJB1 DUSP4 DUSP5 DYRK1A DYRK2 EGR2 EIF5 FASTKD5 FBXL14 FOXO3 FUBP1
FZD7 GABPB1 GATA3 GBP2 GTF2B ID2 IER2 IER5 IRS2 ISG20L2 JADE2 KDM5B KRT7 KYNU LPAR6 LPIN1 LRRC8B MAFF MAPK6 MAT2A MCL1 MED13 MGP MSL2 MYB
MYCN NCK1 NEDD9 NET1 NFIL3 NOL11 NOTCH2 NRCAM NRIP1 OSR2 PARP2 PCF11 PER2 PIK3R1 POGK PPM1D PRR15L PTGER4 PTPRO QKI RARRES1 RBM15 RBMS1 REV3L RHOF
RNF38 RNMT RPP38 RRS1 RXRA S100A8 SCGB2A2 SERTAD2 SERTAD3 SESN1 SLC30A1 SLC35F2 SLC5A3 SMAD3 SMG8 SOX4 SOX9 SUV39H1 TASOR2 TBP TCF7L2 TFAP2A TFAP2C TGIF1 TIPARP
TLK2 TOB1 TRIM33 TSKU UPF2 USP1 VEZF1 VGLL4 WDR82 WEE1 YTHDF1 ZCCHC2 ZFP36L2 ZNF217 ZNHIT6

Gene list: BRD-K13390322_AT-7519_MCF7_3_h_3.33_um
